Organism: Homo sapiens
Source: BioGRID ORCS
Library: Brunello (human) (CRISPRn, knockout, Cas9)
Format: Pool, phenotype screen
Genes scored: 19113
Analysis: MaGeCK
Hit criterion: Score.1 (Beta Score) > 0.5 OR Score.1 (Beta Score) < -0.5
Study: Ohnstad AE (2020), PMID 33226137

Hits (197):
- TAX1BP1: Beta Score 2.09
- RB1CC1: Beta Score 1.8
- ATG101 (autophagy related 101): Beta Score 1.72
- CAPZB: Beta Score 1.57
- ACTB: Beta Score 1.54
- GDI2: Beta Score 1.52
- PIK3C3: Beta Score 1.52
- ATG9A: Beta Score 1.21
- ATP6V1B2: Beta Score 1.17
- KAT8: Beta Score 1.13
- PTPN1: Beta Score 1.06
- TMEM41B: Beta Score 1.06
- CCT7: Beta Score 1.04
- CCT3: Beta Score 1.04
- MAT2A (methionine adenosyltransferase 2A): Beta Score 1.01
- WIPI2: Beta Score 1.01
- TRAPPC5: Beta Score 0.968
- BECN1: Beta Score 0.952
- WDR1: Beta Score 0.943
- SFPQ: Beta Score 0.942
- CAP1 (cyclase associated actin cytoskeleton regulatory protein 1): Beta Score 0.941
- TBK1: Beta Score 0.928
- MCRS1: Beta Score 0.906
- VMP1: Beta Score 0.905
- OGDH: Beta Score 0.9
- RAB7A: Beta Score 0.896
- CCT6A: Beta Score 0.892
- ATG14: Beta Score 0.891
- RAB1A: Beta Score 0.88
- NBR1: Beta Score 0.877
- LSM2: Beta Score 0.864
- ATP6V1A: Beta Score 0.85
- CCT5: Beta Score 0.843
- ATG13 (autophagy related 13): Beta Score 0.837
- PIK3R4: Beta Score 0.835
- CHAF1B: Beta Score 0.83
- ATP6V1C1: Beta Score 0.812
- XAB2: Beta Score 0.808
- TCP1: Beta Score 0.794
- CCT4 (chaperonin containing TCP1 subunit 4): Beta Score 0.784
- CUL3: Beta Score 0.776
- VPS18: Beta Score 0.775
- CSE1L: Beta Score 0.771
- PRPF8: Beta Score 0.769
- ATP6V1D (ATPase H+ transporting V1 subunit D): Beta Score 0.758
- VPS4A: Beta Score 0.754
- NEDD8: Beta Score 0.744
- LSM7: Beta Score 0.737
- ACP1: Beta Score 0.717
- LSM5: Beta Score 0.705
- IARS2: Beta Score 0.683
- EFTUD2: Beta Score 0.682
- CCT2: Beta Score 0.682
- VPS13D (vacuolar protein sorting 13 homolog D): Beta Score 0.679
- ACTL6A: Beta Score 0.674
- AQR: Beta Score 0.672
- BRF2: Beta Score 0.671
- NPC1: Beta Score 0.665
- TRAPPC11: Beta Score 0.661
- CFL1: Beta Score 0.654
- MYLIP: Beta Score 0.648
- MCOLN1: Beta Score 0.641
- RBM39: Beta Score 0.632
- LYSET: Beta Score 0.631
- ATG2A: Beta Score 0.63
- NRBF2: Beta Score 0.623
- BAP1: Beta Score 0.612
- ATXN7L3: Beta Score 0.609
- SNRNP200 (small nuclear ribonucleoprotein U5 subunit 200): Beta Score 0.608
- DLST (dihydrolipoamide S-succinyltransferase): Beta Score 0.605
- U2AF1: Beta Score 0.603
- WDR45 (WD repeat domain 45): Beta Score 0.598
- TUT1: Beta Score 0.591
- TOP2A: Beta Score 0.589
- TTC1: Beta Score 0.573
- LSM8: Beta Score 0.567
- PCYT1A: Beta Score 0.566
- KANSL3: Beta Score 0.562
- KCTD5: Beta Score 0.561
- VPS41: Beta Score 0.549
- CCT8: Beta Score 0.547
- VPS16: Beta Score 0.531
- ATP6V1G1 (ATPase H+ transporting V1 subunit G1): Beta Score 0.531
- PRPF4: Beta Score 0.53
- HNRNPK: Beta Score 0.529
- UBA3: Beta Score 0.529
- RACK1: Beta Score 0.524
- YEATS4: Beta Score 0.517
- PHF5A: Beta Score 0.509
- LSM6: Beta Score 0.507
- PPWD1: Beta Score 0.506
- PDPK1: Beta Score -0.501
- MAK16: Beta Score -0.505
- TAF6: Beta Score -0.506
- RPS28: Beta Score -0.507
- BUD23: Beta Score -0.508
- RPS7: Beta Score -0.511
- RFK: Beta Score -0.512
- RPS24: Beta Score -0.514
- CCNH: Beta Score -0.519
- PPAT: Beta Score -0.52
- WDR82: Beta Score -0.52
- BANP: Beta Score -0.521
- DDX10: Beta Score -0.522
- TSR2: Beta Score -0.525
- SRSF2: Beta Score -0.526
- MED10 (mediator complex subunit 10): Beta Score -0.526
- RPS10: Beta Score -0.53
- ALDOA: Beta Score -0.53
- RPS23: Beta Score -0.536
- RPL34: Beta Score -0.538
- RPP14: Beta Score -0.541
- PAK1IP1: Beta Score -0.545
- MED11: Beta Score -0.546
- RPS11: Beta Score -0.548
- RPS2: Beta Score -0.554
- EMG1 (EMG1 N1-specific pseudouridine methyltransferase): Beta Score -0.556
- DHX37: Beta Score -0.558
- DDX52: Beta Score -0.558
- TAF7: Beta Score -0.561
- MED6: Beta Score -0.562
- UTP20: Beta Score -0.562
- NOM1: Beta Score -0.562
- CSTF3: Beta Score -0.564
- BCR: Beta Score -0.565
- RPP30: Beta Score -0.567
- NOP56: Beta Score -0.568
- WDR12: Beta Score -0.568
- RSL24D1: Beta Score -0.571
- RRP12: Beta Score -0.576
- AATF: Beta Score -0.577
- NCBP1 (nuclear cap binding protein subunit 1): Beta Score -0.579
- DHX36: Beta Score -0.581
- PFAS: Beta Score -0.584
- IMP3: Beta Score -0.585
- QARS1: Beta Score -0.586
- HEATR1: Beta Score -0.587
- RPF2: Beta Score -0.588
- WDR43: Beta Score -0.593
- SAP18: Beta Score -0.595
- NOL10: Beta Score -0.596
- POLR2L: Beta Score -0.597
- WDR3: Beta Score -0.599
- GTPBP4: Beta Score -0.599
- PES1 (pescadillo ribosomal biogenesis factor 1): Beta Score -0.602
- MED4: Beta Score -0.611
- RPS21: Beta Score -0.614
- LDB1: Beta Score -0.617
- FTSJ3: Beta Score -0.618
- MED7: Beta Score -0.62
- RPS4X: Beta Score -0.62
- NOP16 (NOP16 nucleolar protein): Beta Score -0.624
- RPS14: Beta Score -0.627
- POLR3A: Beta Score -0.628
- EIF6: Beta Score -0.628
- UTP3: Beta Score -0.63
- UTP15: Beta Score -0.631
- MTHFD1: Beta Score -0.633
- GNL3: Beta Score -0.637
- LTV1 (LTV1 ribosome biogenesis factor): Beta Score -0.637
- DCAF13: Beta Score -0.638
- WDR74: Beta Score -0.639
- DDX54: Beta Score -0.64
- NOC4L: Beta Score -0.645
- IARS1: Beta Score -0.646
- RPL7A: Beta Score -0.65
- RPS15A: Beta Score -0.652
- GTF2B: Beta Score -0.652
- NLE1: Beta Score -0.655
- DHFR (dihydrofolate reductase): Beta Score -0.661
- RPL4: Beta Score -0.663
- RPS18: Beta Score -0.674
- XPO1: Beta Score -0.685
- STAT5B: Beta Score -0.689
- PWP2: Beta Score -0.705
- MED12: Beta Score -0.707
- FAU: Beta Score -0.707
- NOP58: Beta Score -0.711
- MED14: Beta Score -0.713
- BRF1: Beta Score -0.715
- RPS16: Beta Score -0.718
- RPS19: Beta Score -0.719
- GART: Beta Score -0.72
- RCL1: Beta Score -0.73
- RPS13: Beta Score -0.742
- IMP4: Beta Score -0.769
- RPS9: Beta Score -0.772
- GRB2: Beta Score -0.791
- EIF1AX: Beta Score -0.798
- UTP6: Beta Score -0.813
- FBL: Beta Score -0.826
- FECH: Beta Score -0.871
- POLR1B: Beta Score -0.883
- UROS: Beta Score -0.932
- CLP1: Beta Score -0.94
- DDX47: Beta Score -0.944
- UROD: Beta Score -1.15

Screen: Regulators of autophagy in an ATG10 KO background in K-562, Mutation: ATG10 (ETG83734) KO
Authors performed screen in an ATG10 KO background in which LC3 lipidation is inhibited.|Using a  tf-NBR1 reporter in which fluorescent ratios can be used to indicate functional autophagy the authors screened for genes whose KO resulted in enhanced defective autophagy of  tf-NBR1 (positive beta score)  in an ATG10KO background and screened for genes whose KO resulted in suppressed defective autophagy of  tf-NBR1 (negative beta score) in an ATG10KO background
Cells: K-562 (Chronic Myeloid Leukemia Cell Line)
Setup: Timecourse, 12 Days, Mutation: ATG10 (ETG83734) KO
Phenotype: protein/peptide accumulation
